Organism: Homo sapiens
Source: Harmonizome dataset LINCS L1000 CMAP Signatures of Differentially Expressed Genes for Small Molecules
Set type: small molecule perturbation
Association: gene-small molecule associations by differential expression of gene following small molecule perturbation
Measurement: gene expression by L1000 assay

Increased expression (95):
1060P11.3 ABCC3 ACSL1 ADGRG6 AMDHD2 AMIGO2 APOD ASPM AZGP1 BRD8 BSPRY BTG1 CCL20 CCNB1IP1 CDKN1B CENPU COL9A3 CPSF1 CYFIP2 DEPP1 DEPTOR DHRS2 DLK1 EPCAM EPHB2
EPS8 FCGR2C FKBP10 FN1 G6PD GADD45B GPC4 GRAMD1C GRB14 GUSB GUSBP11 H1-2 H2AC6 H2BC8 HAL HBP1 HNRNPH1 HOOK2 IGF1R IGF2BP2 IGFBP5 INPP4B ITGB3 ITM2C KDM3A
KIF20A KRT1 KYNU MELK MGLL MYB N4BP2L2 NEAT1 NOTCH2NLA NRIP1 PAN2 PAPSS2 PBX3 PDCD4 PDE1A PILRB PLK1 PON2 PRDX4 PSPC1 PXDN SCYL3 SEMA3C SERPINE2 SFRP1
SLC38A1 SLC38A2 SNHG32 SRD5A1 SRPX STX1A SULT1C2 TAF1D TARBP1 TBC1D31 TCFL5 TFPI TGFBI TLR4 TOP2A TSC22D3 TXNIP VCAN XIST ZBTB16

Decreased expression (88):
ACLY, ADIRF, ADRB2, ALDH3A2, ANXA1, ARL4C, ATP2A2, BEX4, BIK, CALM1, CAMK2N1, CCND1, CDC25A, CEBPA, COL3A1, COTL1, CPB1, CTBP1, CTSZ, CX3CL1, CX3CR1, CYP4B1, DPYSL2, DYNLT3, DYRK2,
EFHD2, EIF5A, EPAS1, FABP5, FAS, FASTKD5, FGFBP1, G0S2, GATA2, GNAS, GRIA2, GRPEL1, GSTA1, HBB, HEG1, IL32, ITPKB, JAG1, KIAA0232, KRT13, KRT17, LAP3, LMO2, LPAR2, LTF,
LYN, LYZ, MAT2A, MICAL2, MICALL1, MSN, MSX1, NELL2, NIBAN1, NNMT, ODC1, OLFML2A, PFKP, PIK3R1, PLAC8, PLEKHM1, PNO1, PODXL, PTGDS, RAB11FIP1, RBP1, RPP38, RRS1, S100A8, SACS,
SCGB2A1, SEL1L3, SERPINA1, SERPINB2, SERTAD2, SLC30A1, SLC47A1, SNAI2, SNAP25, SPRR1A, SPRR3, TAGLN, UPK1B

Set: BRD-K68174511_torin-2_MCF7_3_h_3.33_um
